Organism: Homo sapiens
Source: Harmonizome dataset LINCS L1000 CMAP CRISPR Knockout Consensus Signatures
Set type: gene perturbation
Association: gene-gene associations by differential expression of gene A following perturbation of gene B
Measurement: gene expression by L1000 assay

Increased expression (249):
CXCL9, TSPAN8, CXCL13, CLU, RBM47, ETS2, H2BC5, MAGEA3, NEAT1, MAFB, RAB14, AREG, CPE, GBP2, BTG1, TMEM176B, GSTA1, SPINK1, PIR, BST2, BRD2, CDIPT, RETREG2, PAK1, NFKBIE,
ATP1A1, HMOX1, INSR, PDK4, TFF3, PHACTR2, SDC4, GAB2, SELENOP, BRD4, ABCC3, DNAJA3, CDKN1A, KLF5, CALCA, ACOT9, BMP2, TOX3, ARL4A, MET, F13A1, GNA11, MED1, PUF60, HSPA1A,
NKX2-1, SLC38A1, FOLR1, KRT8, CPM, FKBP5, SLIT2, ABHD4, PLAAT3, MAGEA12, TPBG, SLC26A3, LGALS4, KRT18, SLC75A1, RNF128, HSD17B2, TUBA4A, LAMB3, GDE1, C4BPB, HNMT, GPR37, CLPX, CITED2,
MAGED2, TPD52, SULT1A1, FZD5, GPX3, TENT5A, ATP6V1C1, EIF1AX, CD55, CPVL, CANT1, ABCB6, PPP2CB, ENPP2, PPARG, PLPP3, CCNA2, SCAND1, NECTIN3, CXCL11, GOLT1B, SLC3A2, CCDC86, HTATIP2, NBPF10,
EREG, PRDX4, AIM2, CDA, ASS1, PAWR, TANK, EPS8, APOA1, HIPK3, ACTA1, MRPS30, NEU1, FKBP2, STIP1, SC5D, GCLM, SI, PNMA1, CDC50A, MMP3, AHR, CXADR, SERPINI1, LPCAT1,
CD81, SRD5A1, CXCL10, FBXL12, TFPI, FLVCR2, PEG10, CSNK1A1, CCN3, CBR1, ADGRG2, MAGEA1, EDNRB, RTN2, INHBE, FBXO11, LGR4, CTSD, C1orf115, GNS, AMH, TAC1, ZNF91, GNAO1, PDK3,
CCL8, RB1, KRAS, ATF3, SLC39A14, NHS, DDAH1, COX8A, TNFAIP6, TSKU, ATP6AP2, IL18, CALCB, CTSH, C8orf33, LAMP1, CCND1, AKR1C1, ARL6IP1, EDIL3, SGCE, FADD, PIEZO2, BAX, STAT3,
HOXC6, ERBB2, H2BC12, PLD3, MAN1A1, AOC1, SNTB1, EIF2S3, C1QB, PDGFD, RPS6KA3, EGR1, ALG8, H2BC9, IRS2, MCTP1, CTSA, TMEM135, SLC39A6, GLUL, ADIRF, EBI3, LDLR, NPTN, SPATS2L,
NINJ1, RC3H2, IFI30, CLGN, PIM2, MIR22HG, RAP2A, INHBB, MVP, INTS3, STX3, NIT1, SAP30, CPT1A, SPIN1, CTH, PKM, DGAT1, H1-2, PRDX6, APOC3, DRAM1, AZGP1, TFEC, EFNA1,
SGMS1, MEF2C, FNDC3B, YAP1, ETFB, BCAP31, F2RL1, TOM1L1, IL17B, MARCHF6, ADRA2A, AOPEP, CREB1, RSF1, PROCR, AMOTL2, SEPHS2, GAREM1, S100A10, HACD3, NFE2L1, SAC3D1, CYTH1, KIF5B

Decreased expression (249):
S100A8, RPS4Y1, CSTA, LTF, GNAS, SPARC, PCNA, SRGN, THBS2, TXNDC9, TGFBI, LYZ, CXCL12, PAMR1, RGS10, MOXD1, ZFP36L2, S100A9, KDM5D, IFITM1, CEMIP, PLN, LCN2, KRT6A, STK10,
GYPC, CDH6, SERPINF1, IDH2, TFPI2, CTSK, SERPINA3, ZEB1, TSPAN1, RARRES1, PDLIM3, FEZ1, ALDH1A3, NME4, S100A7, UPK1B, SERPINB2, MYH10, OPHN1, RNF144A, SLC4A4, EMX2, TARBP1, CENPU, ADI1,
PRKCA, TLCD3A, MX1, ZBTB20, GJA1, PDZRN3, EYA2, PDGFRA, RFC5, SEMA5A, MEIS1, FOXC1, FXYD3, LTBP1, TMEM45A, FGFR3, NIBAN1, SVIL, MGP, FASN, ASRGL1, AKAP12, MUC5B, LXN, PRG2,
SCGB2A1, SSX2IP, RPL10, CENPE, FAM171A1, ATP2B4, PPP1CB, TGM2, CALML3, SNCAIP, ALOX5, CXCL8, NXN, COG5, SRPX, MCM6, IFITM3, INHBA, ARID4A, H2AZ2, LAMA4, CETN2, SPCS3, PRUNE2, PLCB1,
CA12, FHL1, COL6A1, CRISP3, SNCA, NUP210, DCN, ENO2, CD48, S100A2, PCOLCE, COLEC12, CS, TRAF5, SPON2, ID4, LPXN, SMYD3, AEBP1, HERC6, C14orf132, ITGA4, PLTP, IFI44, IL1RN,
SCD5, MEIS2, TYROBP, BUB3, BBOF1, LGALS1, DLD, KRT5, KRT23, RELN, CDH3, LMOD1, SYNE2, MSMB, SUSD4, ARHGAP5, ADAM28, DVL3, MAN1C1, CAMP, IFIT1, HDAC9, CEL, DIP2C, TRAPPC3,
OXA1L, SLPI, SPRR1B, PPP1R3C, SCGB1A1, DEFA4, CFI, C1QTNF3, HS3ST1, ADAMTS1, CST6, SRC, XPNPEP1, CALML5, COG2, IFI16, CMPK1, KIF20A, SPOCK1, TRIM29, MUC5AC, EFEMP1, OCRL, APBA2, DEFB1,
ADD3, ZIC1, HLA-DOB, MLF1, SDC1, TACSTD2, FBLN1, HOXB2, ATP1A2, GABBR1, DYRK4, RNASET2, NCAM1, SPON1, VCAM1, GINS1, SOX11, PRIM1, NID2, HBD, CALD1, BCHE, IFT52, OXCT1, DHRS3,
ST6GAL1, MUC16, SPOCK2, FGFBP1, LAMP5, GRB7, HSPA6, BBOX1, CTPS1, SPRR3, ZNF185, BEX4, R3HDM2, RPP40, PPP2R3A, CAPN3, ZNF451, SH3YL1, LAPTM5, MYD88, LEPR, FRZB, GFAP, NKTR, ECM2,
RGS4, COL9A2, COX7A2L, TIMM9, ABHD10, PPA2, MUC4, KRCC1, TBX2, C3, HPF1, NOL8, GPRASP1, OAS2, NUSAP1, STEAP1, ECM1, MBOAT2, CACNA1D, YTHDC2, PRKACB, ATP10A, HBB, ATP5F1C

Set: IMPDH1
IMP (inosine 5'-monophosphate) dehydrogenase 1. The protein encoded by this gene acts as a homotetramer to regulate cell growth. The encoded protein is an enzyme that catalyzes the synthesis of xanthine monophosphate (XMP) from inosine-5'-monophosphate (IMP). This is the rate-limiting step in the de novo synthesis of guanine nucleotides. Defects in this gene are a cause of retinitis pigmentosa type 10 (RP10). Several transcript variants encoding different isoforms have been found for this gene. [provided by RefSeq, Dec 2008] (NCBI Entrez Gene Database, 3614)
Link: https://ncbi.nlm.nih.gov/gene/3614
